# LJP008 HA1E 24H-IOX2-0.37

Organism: Homo sapiens
Source: Enrichr library LINCS L1000 Chem Pert
Set type: genes differentially expressed after treatment with a drug or compound
Resource: https://clue.io/

Up-regulated or higher (22):
- ALDH1A1 (aldehyde dehydrogenase 1 family member A1)
- CA12 (carbonic anhydrase 12)
- ETV5 (ETS variant transcription factor 5)
- FBN2 (fibrillin 2)
- FERMT1 (FERM domain containing kindlin 1)
- GLUL (glutamate-ammonia ligase)
- IGFBP5 (insulin like growth factor binding protein 5)
- IL13RA1 (interleukin 13 receptor subunit alpha 1)
- IL1R1 (interleukin 1 receptor type 1)
- IL1R2 (interleukin 1 receptor type 2)
- IMPA2 (inositol monophosphatase 2)
- MYB (MYB proto-oncogene, transcription factor)
- PHLDA1 (pleckstrin homology like domain family A member 1)
- PLXNB2 (plexin B2)
- SMS (spermine synthase)
- SPRR1A (small proline rich protein 1A)
- SPRR2B (small proline rich protein 2B)
- SPRR3 (small proline rich protein 3)
- STAR (steroidogenic acute regulatory protein)
- SULF1 (sulfatase 1)
- USP6NL (USP6 N-terminal like)
- XIST (X inactive specific transcript)

Down-regulated or lower (41):
- IFITM3 (interferon induced transmembrane protein 3)
- PPA1 (inorganic pyrophosphatase 1)
- HLA-DRA (major histocompatibility complex, class II, DR alpha)
- PTK2 (protein tyrosine kinase 2)
- DDX3Y (DEAD-box helicase 3 Y-linked)
- FOLR1 (folate receptor alpha)
- HLA-DPA1 (major histocompatibility complex, class II, DP alpha 1)
- APLP2 (amyloid beta precursor like protein 2)
- CKAP4 (cytoskeleton associated protein 4)
- COX7C (cytochrome c oxidase subunit 7C)
- KRT17 (keratin 17)
- RPN2 (ribophorin II)
- MXRA7 (matrix remodeling associated 7)
- KRT7 (keratin 7)
- NEFL (neurofilament light chain)
- TCN1 (transcobalamin 1)
- CXCL12 (C-X-C motif chemokine ligand 12)
- ATP5PO (ATP synthase peripheral stalk subunit OSCP)
- SOX11 (SRY-box transcription factor 11)
- CD24 (CD24 molecule)
- DCLK1 (doublecortin like kinase 1)
- YBX1 (Y-box binding protein 1)
- PTP4A2 (protein tyrosine phosphatase 4A2)
- MEOX2 (mesenchyme homeobox 2)
- CPVL (carboxypeptidase vitellogenic like)
- S100A10 (S100 calcium binding protein A10)
- GNAS (GNAS complex locus)
- PLTP (phospholipid transfer protein)
- CALM1 (calmodulin 1)
- PTGIS (prostaglandin I2 synthase)
- SELL (selectin L)
- ARHGEF6 (Rac/Cdc42 guanine nucleotide exchange factor 6)
- YWHAB (tyrosine 3-monooxygenase/tryptophan 5-monooxygenase activation protein beta)
- QDPR (quinoid dihydropteridine reductase)
- HLA-DQA1 (major histocompatibility complex, class II, DQ alpha 1)
- SPATS2L (spermatogenesis associated serine rich 2 like)
- RPS4Y1 (ribosomal protein S4 Y-linked 1)
- CCNI (cyclin I)
- ANOS1 (anosmin 1)
- ANP32B (acidic nuclear phosphoprotein 32 family member B)
- S100A2 (S100 calcium binding protein A2)
